Organism: Homo sapiens
Source: Harmonizome dataset LINCS L1000 CMAP CRISPR Knockout Consensus Signatures
Set type: gene perturbation
Association: gene-gene associations by differential expression of gene A following perturbation of gene B
Measurement: gene expression by L1000 assay

Increased expression (249):
RTN2 S100A8 CLC S100P DNAJA3 ARNT2 SRGN PCNA LIMCH1 EEF1A2 FCGR3B HBD MAP7 KAZN PPBP GREM1 NPY1R SIK1 YTHDF1 CLIC3 SLCO4A1 SUPV3L1 GGH ID1 SCGB2A2
JCHAIN RND3 FGFR3 LUM LRRC17 KRT23 TNNT1 MTCL1 OBSL1 LY6E PERP SEMA3C PBX1 HK2 GPRC5A CITED2 TBX3 DEFA4 TMEM45A SOX9 CSF2RB CLIC5 LPAR1 PTGS2 MYBL1
NNMT TMEM158 HSPB8 LYPD3 CPA3 KRT13 AMOTL2 STOM STC2 NAMPT NEBL SCGB1D2 VEGFA CHI3L1 MS4A3 BASP1 CEACAM8 AGTR1 TFR2 EIF1AY CRISP3 VCAM1 WNT5A S100A9 LOX
KLHL41 CST7 PCK1 PAM16 FIS1 FKBP4 MXI1 S100A12 NVL FABP1 CALR CELSR1 BPI PRG2 ALB KANK1 BEX3 PTP4A2 BCAT2 TBC1D9 CBR4 PLXNB2 P4HA1 CDKN1B PPDPF
ANXA3 CRP GNAS SLC16A6 SLC75A1 ARG1 GALNT1 NR2F1 SLC38A1 TM4SF1 RXRA DCN PPP1R3C CFH MOSPD1 ADIRF CKM CXCL11 ADM CD40 MB HCRT KDM5D GSTT1 KRT17
HHEX CKAP4 CAV1 ENO3 CBX3 CPB1 SLC30A1 BID P3H2 BDNF PAPSS2 RNASE3 SNAI2 TLE2 ERLIN1 BIRC2 GLCE TFAP2A TCTA SLC14A1 COXFA4 PPL SLC2A10 MEST ORC1
FST TNNI2 TNNI1 MET CXCL14 VDAC1 MYL1 NELL2 LOXL2 AGRN PLEKHM1 DNAJC12 GTF3A CRABP1 ACTA1 SKP1 PF4 ALOX5 DAB2 TIMM17B CDA H2AC6 ABCC4 FSTL1 CTSW
FEZ2 ANXA4 PI3 FRZB MYL11 CRIM1 GFOD3P TGFBI IL1RN MARCKSL1 PTTG1IP TNFAIP6 KCNJ16 PXDN LEPROT TPD52 GBE1 TSPAN4 VBP1 PLIN2 FOXF2 MGAM PIGB EPHA2 ZMIZ1
FGFR2 NPTX2 RCAN1 HILPDA SLC35E2B DACH1 TFRC ALDH4A1 NUSAP1 PKM BLTP2 DUOX2 CYP2C8 PUS7 BMP2 MMP3 BLVRB CEACAM7 CXCL6 CRCT1 SIGLEC15 ARHGAP29 PRKCI AIMP1 CDC7
SLC38A4 GAS1 EFHD1 NEDD9 TTN EXT1 MYL4 GSTM3 ACTN4 RBM8A SLC6A8 ASAH1 BICC1 ABCA2 HOPX LAMA5 PRKAR2B TPSAB1 SH3BGRL PIK3CB IGFBP1 COMT PRTN3 IGFBP4

Decreased expression (249):
ASRGL1, WFDC2, C3, ASCL1, EPCAM, KCTD12, MGP, SFRP4, VCAN, KLF6, SERPINF1, CD14, GAB2, OXA1L, BTG2, AHNAK2, RAMP1, TFF3, PEG3, DIPK1A, YWHAH, PAK1, S100A10, ALDH1A2, MYH11,
LAMP3, GSTP1, BAD, ISG20, RNASET2, CRK, SERINC5, CMAHP, MAOA, SERPINA1, ESRP1, CRIP1, LAMC2, CD3D, SPINK1, ETS1, MVP, ALDH1A3, GNAO1, TNFAIP3, RELB, XIC, CHRNA3, ACTA2, PCP4,
ACTG2, MLXIP, ALDH1A1, MYH10, ERAP2, CNN1, A2M, AGR2, CES1, CD2, EGR1, PCTP, CILP, SOX17, RPL36AL, AKAP12, CD1E, PITPNC1, GNAQ, HLA-DPA1, LYN, KLK11, SORL1, POSTN, STEAP1,
CTSH, CHGB, MAL, CDC20, PTPRE, SYK, SFRP1, TCF7, MUC16, CYBA, TMC5, RAD51C, MS4A6A, AEBP1, UBR5, LPAR6, GNA14, GULP1, ADAM28, MEN1, NOD2, LPXN, RAB25, SRPX, PSME4,
FEZ1, SPINT2, PLEKHB1, DNTT, DDX42, HLA-B, AZIN1, ABCG2, NQO1, NPY, BPIFA1, HLA-DMB, SNAP25, LZTS3, FAXDC2, BCHE, CD27, ST14, PNMA1, ENPP2, ITGB4, H2BC5, MYO5A, GPR183, CD1B,
MX1, HCLS1, EYA2, OAT, EMX2, IGF1, EEIG1, MED6, SPON1, RUBCNL, AP2B1, PTPRN2, GFPT2, ITPK1, TSPYL5, AOC1, LGALS3BP, PHYH, LAIR1, CREB3L1, VWF, PLK3, CALCA, IFI27, MAFB,
MTUS1, NPIPB3, CPD, ST3GAL5, TSPAN1, FILIP1L, GALNT6, SYNE3, MAP2K6, SFTPB, EIF5, TUBB2A, PRMT5, KRT19, P2RX4, LTB, SOX4, NPEPL1, JPT1, FASTKD5, PTGIS, AP1S2, MZT2A, FCGBP, RPS6KA3,
EEF1D, MTMR11, ARHGAP26, HIVEP2, CCR7, RARRES1, YLPM1, PROM1, CTNNB1, SCG5, HAND2-AS1, TSPAN7, SFPQ, CD200, ETFB, HOXC6, SMC1A, ZMAT3, ICAM2, ETV1, GRB14, MRPL19, ITGA6, CX3CR1, INSR,
NUDT11, GAPDH, MDM2, NUDT9, SAP30BP, SS18, FBXW7, SFTPC, RNH1, IRF9, SKAP1, MPPED2, NIP7, BICD1, TEX10, HIPK3, CD93, COPA, FGFBP1, ARCN1, LCK, CHST2, THBS2, SLC4A4, POU2AF1,
NT5E, RBMS1, AATF, TMEM176B, MAP4K4, ATP2B4, ZW10, CST3, ANO1, LTBP2, PLN, MGAT4A, GNA13, LEFTY1, DDX24, PRKCQ, RPS6KA4, CD99, PSMD11, ITCH, LGALS9, ZFYVE21, ICOS, RAB17

Gene list: PPIP5K2
diphosphoinositol pentakisphosphate kinase 2. Inositol phosphates (IPs) and diphosphoinositol phosphates (PP-IPs), also known as inositol pyrophosphates, act as cell signaling molecules. HISPPD1 has both IP6 kinase (EC 2.7.4.21) and PP-IP5 (also called IP7) kinase (EC 2.7.4.24) activities that produce the high-energy pyrophosphates PP-IP5 and PP2-IP4 (also called IP8), respectively (Fridy et al., 2007 [PubMed 17690096]).[supplied by OMIM, Mar 2008] (NCBI Entrez Gene Database, 23262)
Link: https://ncbi.nlm.nih.gov/gene/23262
